# CTNNB1 KO mouse GSE43628 sample 2249

Organism: Mus musculus
Source: Enrichr library Gene Perturbations from GEO
Set type: genes differentially expressed after knockdown, knockout, mutation or overexpression of the named gene
Resource: http://www.ncbi.nlm.nih.gov/geo/

Up-regulated or higher (367):
1110006E14RIK, 1110059G02Rik, 2010003K11Rik, 2900060B14Rik, 5031439G07Rik, 9330159N05Rik, A730054J21Rik, Abcb1b, Abcc12, Abcc4, Abhd4, Acad12, Acot3, Acsm4, Adam32, Adamtsl4, Adcy8, Adgrg2, Adissp, Adrb2, Afp, Ahsp, Akr1b7, Akr1c18, Aldoa,
Amn, Angpt2, Angptl8, Ankrd37, Anxa13, Anxa2, Anxa5, Apoa4, Apobr, Aprt, Aqp7, Areg, Arhgap8, Atf3, Atf5, Atp10a, Atxn10, Avpr1a, Axin2, Bco1, Bex4, Bglap3, Blvrb, Bmp8b, Bst2,
Btc, C2cd4c, Camp, Cbr1, Cbr3, Ccdc120, Ccn2, Ccn5, Ccnb1, Ccnd1, Cd63, Cd9, Cdc20, Cdca3, Cdhr5, Cdkn1a, Cdkn3, Cenpb, Cenpt, Ces1g, Ces2d-ps, Ch25h, Chil3, Cidec, Cldn2,
Cln3, Cln6, Col1a2, Col4a1, Col4a2, Col8a1, Corin, Cotl1, Cpe, Creg1, Cs, Csad, Csrp2, Cstb, Ctse, Ctsg, Cxcr4, Cyp17a1, Cyp2a4, Cyp2a5, Cyp2c38, Cyp2c55, Cyp2d12, Cyp3a11, Cyp4a12b,
Cyp4a14, Cyp4a31, Cyp7a1, D230034L24Rik, Dab2ip, Ddc, Ddit3, Dkk3, Dlk1, Dnajb13, Duox1, Dusp6, Dyrk3, Eeig1, Ehhadh, Emp1, Emp2, Endod1, Entpd2, Ephb2, Ephx1, Esam, Esm1, Ets2, F13a1,
Fbln1, Fbp2, Fermt1, Fgf21, Fignl1, Flvcr1, Flvcr2, Fndc10, Fst, Fxyd6, Gabrb3, Gadd45b, Gal3st1, Rgs16, Gdf15, Gipc2, Glul, Gm14964, Golm1, Gpc1, Gpd2, Gpx2, Gpx7, Greb1, Gsta1,
Gsta2, Gsta4, Gstm2, Gstm3, Gstm4, Gstm6, Gstp2, Gulo, H19, H1f2, H2ac10, H2ac11, H2ac12, H2ac13, H2ac15, H2ac22, H2ac7, H4c1, H4c11, H4c12, Hacd2, Hexa, HIST1H2AP, Hjurp, Hkdc1,
Hmox1, Hr, Hsd17b6, Idh2, Ier3, Ifi27l2b, Igf2, Igf2bp3, Igfbp1, Igsf11, Ihh, Ildr2, Insyn1, Isyna1, Itpr3, Jpt1, Kif20b, Kif22, Kiss1, Klf6, Krt18, Lacc1, Lcn2, Lgals1, Lgals3,
Lgr5, Lhpp, Limk1, Tbx1, Lockd, Lpl, Lrrc14b, Ltf, Ly6a, Ly6c1, Ly6d, Ly6e, Lysmd2, Lyve1, Mad2l1, Maged2, Map4k4, Mas1, Mcm5, Mfge8, Mgst3, Mlkl, Mmgt2, Mmp12, Mmp24,
Mogat2, Mpo, Mrps18a, Mthfd2, Mtmr11, Mvp, Myadm, Myzap, Nbdy, Ndrg1, Neat1, Nfe2, Ngp, Nkd1, Noct, Notum, Npb, Npdc1, Nrg1, Nrm, Nt5e, Nupr1, Nxpe2, Pbk, Pdgfa,
Pdk4, Pf4, Pgc, Phlda2, Pkp1, Plat, Plin3, Plin4, Plk1, Plscr1, Pnliprp1, Pnliprp2, Ppbp, Ppl, Ppp1r18, Prc1, Prelid2, Prkg2, Pros1, Prr13, Prss8, Psat1, Rab4a, Rbp1, Rcan2,
Rdh9, Rec8, Reep1, Ren1, Renbp, Retnlg, Rhbdf1, Rhbg, Rian, Rtn4rl1, S100a10, S100a11, S100a6, S100a8, S100a9, Samd9l, Sbspon, Scamp5, Cd36, Sdcbp2, Serpinb6b, Sertm1, Sfrp2, Sp5, Sgo2a,
Slc13a3, Slc13a4, Slc16a5, Slc16a7, Slc1a2, Slc1a4, Slc20a1, Slc22a3, Slc39a4, Slc41a3, Slc48a1, Slc4a1, Slc51b, Slc6a8, Slco1c1, Sly, Smim24, Smim3, Smpd3, Snhg18, Sowahb, Spats2l, Spire2, Spon2, Srxn1,
Stard6, Stmn1, Sult2a2, Synpo, Tagln2, Tbx3, Tceal5, Tceal8, Tceal9, Teddm1b, Tfrc, Tm4sf4, Tmem184b, Tmem43, Tmem45b, Tmem71, Tmprss2, Tnfrsf12a, Tnfrsf19, Tnfsfm13, Tox, Tpx2, Trib3, Trim59, Tspan8,
Ttc39a, Tuba8, Tubb6, Twf2, Uap1l1, Ubd, Ugt1a9, Usp18, Usp20, Vil1, Vldlr, Wfdc3, Wipf3, Wnk4, Ywhaz, Zfand2a, Zyx

Down-regulated or lower (233):
Saa2, 4732465J04Rik, Slc13a2, Sdc4, Dcxr, Cmah, Ugt2b1, Tiam2, Fn3k, Tek, Tpbgl, Saa3, Rnase2a, Cyp8b1, Slc46a3, Snap47, Cd207, Sult2a8, Ces1e, Slc22a7, Mup4, Gldc, Aspdh, Obp2a, Ndn,
Mt2, Slc22a28, Pigr, Slc34a1, Paics, Hsd17b2, Nox4, Cyp4b1-ps2, Wfdc12, Ecm1, Inmt, Sucnr1, Ulk1, Ttpa, Agxt, Epop, Cyp2a12, Cyp3a25, Il13ra1, Gdf2, Moxd1, Wfdc21, Serpina4-ps1, Unc13b, Cfhr4,
Tspan33, Dkk4, Cyp2d13, Pck1, Fhit, Sugct, Ctsc, Ugt3a1, Cyp2j9, Ppm1k, Ak4, Ces3b, Arg1, Dnase1l3, Mup21, 0610005C13Rik, Orm1, Tdo2, Paox, Acvr2b, Cyb561, Mfsd2a, Nat8f1, Srd5a1, Gja4,
Gnat1, Serpine2, Enho, Gnmt, Nrg4, Acadsb, Tnnt1, Serpina1e, Atrnl1, Nlrp6, Pvalb, Aatk, Masp2, Crygn, Tpst1, Cyp2f2, Ramp1, Asic5, Keg1, Cyp7b1, Wsb1, Serpina3k, Albfm1, Asl, Slc10a1,
Marco, Aldh1l1, Otc, Hes6, Tspan7, Serpina3f, Wnt2, Pxmp2, Fbp1, Hao1, Amdhd1, Chac1, Baat, Slc35e3, Cbs, Gdf10, Hsd11b1, Efna5, Aldh1b1, Shb, Prxl2b, Cd55, F11, Hectd2os, Igfbp2,
Kyat1, Mug2, Ciart, Cadps2, Hal, Mup6, Upp2, Cxcl1, Dclk3, Slc37a4, Aspg, Ctnnbip1, Dio1, Sfxn1, Ttc39c, Pecr, Bdh2, Slc38a3, Hsd3b5, Pou2af2, Scnn1a, Dleu2, Saa1, Tpd52l1, Cyp2d9,
Fam25a, Susd4, Kap, Uroc1, Gstp1, Lrtm1, Sds, Acat1, Cd163, Hoga1, Cps1, Nnmt, Tmx4, Selenbp2, Serpina1c, P2ry1, Mcm10, Ppargc1b, Hamp2, Ethe1, Chpt1, Igf1, Ehd3, Etnppl, Mug7-ps,
Gbp2b, Kynu, Fcna, Egfr, Prxl2a, Amy1, Mup5, Urad, Slc27a5, C8a, Rbpms2, Chchd7, Mmd2, Nudt7, Apon, Tedc2, Rida, Crybg3, Sdsl, Plxnc1, Gls2, Ftcd, Serpina11, Crcp, Gm4956,
Slc17a8, Cxcl13, Dct, Elovl3, Angptl6, Thrsp, Apcs, Dcn, Hpd, Sdf4, Serpina12, C8b, Klk1, Tent5c, C9, Iah1, Tstd1, B3galt1, Gsto1, Slco1a1, Wfdc2, Saa4, Prodh2, Ces3a, Mup20,
Efemp1, Atosa, Cryl1, Colec10, Slc22a30, Tlcd2, Foxq1, Cdh16

Study: GSE43628
